# CPC012 ASC 24H-BRD-K90430314-10.0

Organism: Homo sapiens
Source: Enrichr library LINCS L1000 Chem Pert
Set type: genes differentially expressed after treatment with a drug or compound
Resource: https://clue.io/

Up-regulated or higher (47):
- IFNA2 (interferon alpha 2)
- ASB4 (ankyrin repeat and SOCS box containing 4)
- ADRA1A (adrenoceptor alpha 1A)
- ANGPT2 (angiopoietin 2)
- ACSL5 (acyl-CoA synthetase long chain family member 5)
- HTR5A (5-hydroxytryptamine receptor 5A)
- CCND3 (cyclin D3)
- MLEC (malectin)
- ALDH7A1 (aldehyde dehydrogenase 7 family member A1)
- QPCT (glutaminyl-peptide cyclotransferase)
- UBR7 (ubiquitin protein ligase E3 component n-recognin 7)
- CAPG (capping actin protein, gelsolin like)
- GABBR1 (gamma-aminobutyric acid type B receptor subunit 1)
- LAMB4 (laminin subunit beta 4)
- ATG3 (autophagy related 3)
- SLC26A1 (solute carrier family 26 member 1)
- TMT1A (thiol methyltransferase 1A)
- KNOP1 (lysine rich nucleolar protein 1)
- IL16 (interleukin 16)
- OPRM1 (opioid receptor mu 1)
- KCNJ12 (potassium inwardly rectifying channel subfamily J member 12)
- CSNK1A1 (casein kinase 1 alpha 1)
- SNHG20 (small nucleolar RNA host gene 20)
- IFNA10 (interferon alpha 10)
- LPAR2 (lysophosphatidic acid receptor 2)
- MAPK13 (mitogen-activated protein kinase 13)
- ANAPC5 (anaphase promoting complex subunit 5)
- ZNF10 (zinc finger protein 10)
- TOX4 (TOX high mobility group box family member 4)
- NTRK2 (neurotrophic receptor tyrosine kinase 2)
- DNPH1 (2'-deoxynucleoside 5'-phosphate N-hydrolase 1)
- DPY19L2P2 (DPY19L2 pseudogene 2)
- CLTB (clathrin light chain B)
- L1CAM (L1 cell adhesion molecule)
- PMM2 (phosphomannomutase 2)
- CDK10 (cyclin dependent kinase 10)
- PLEKHH3 (pleckstrin homology, MyTH4 and FERM domain containing H3)
- CLIP1 (CAP-Gly domain containing linker protein 1)
- MTMR8 (myotubularin related protein 8)
- BRD3OS (BRD3 opposite strand)
- RREB1 (ras responsive element binding protein 1)
- EXT1 (exostosin glycosyltransferase 1)
- LIG3 (DNA ligase 3)
- YRDC (yrdC N6-threonylcarbamoyltransferase domain containing)
- ATP6V0D1 (ATPase H+ transporting V0 subunit d1)
- PAH (phenylalanine hydroxylase)
- ADAMTS8 (ADAM metallopeptidase with thrombospondin type 1 motif 8)

Down-regulated or lower (48):
ADGRB1 AFF1 AGL ALMS1 APMAP ATP6V0C ATP9A BAHD1 BCAT2 BTD CASP2 CD33 CD8B CDC14B CILP DR1 DRD1 ENPP1 FAM53B FNDC3A GAR1 GHR GOLGB1 HLA-DRA ITGB4
JMJD7 KCNK7 KPNA6 KSR1 MAP2K7 MFSD1 MRM1 NRIP1 NRSN2 POU4F3 PRKAR1B PTPRA PYGL RASA1 RETREG2 STIMATE TMEM230 USP7 ZNF395 ZNF821 ZNF83 ZNF862 ZWILCH
